Organism: Homo sapiens
Source: CM4AI KOLF21J CRISPRi Gene Perturbation Atlas, Harmonizome

Up-regulated genes (193):
ALPG, CEBPE, CYP27B1, MC5R, RDH8, TAS2R13, ARSH, TNFRSF14, SCAF8, FRMD1, ACER1, LCN1, ASIC3, CATSPER1, NPIPB6, LRRD1, CTDSP2, ATG9B, DNAJC7, IL21R, ITFG2, GRPR, HPR, WFDC6, SLC30A2,
OR5A1, KCNJ9, OR1L8, C8G, GPX5, RAB25, SERPINA11, CIZ1, PRSS54, CLCA1, GCSAML, MRAS, OR6F1, NXPE4, SLAMF7, MBTPS1, NECAB2, CLCA4, SOWAHA, GJA3, BCL11A, HTR1A, CUEDC2, TMEM191B, CEMP1,
DSPP, MSTN, LSM8, SIRPD, ZC2HC1B, CXorf65, LCN12, CHAT, GJE1, ACSL1, PLEK2, DNAJB13, AKAP12, CEP295NL, BUD31, COPZ1, CCDC198, MIOX, TAS2R3, GNG12, NDUFB7, SCGB3A1, SLC16A14, PTCRA, DMRT3,
PRF1, RNF166, RHBG, SLC9A4, URAD, OR1R1, GRXCR2, TBC1D3I, NPR3, FGFBP1, TYR, PNMA6F, PGAM1, TREML1, PRSS33, R3HDML, TDRD9, TRIM26, SERPINB3, CFAP47, CHD9, CYP27A1, PCDHB8, TSPAN18, RGPD2,
RHBDF1, NYAP1, NTRK1, DSC1, PARP14, AMDHD1, NFILZ, CERKL, TPSB2, CH25H, LRWD1, MIEF1, OTC, CCNY, NMUR2, NDUFA7, DDX53, ENTPD8, KNG1, KIF12, DLG1, ARPC5L, BTK, ERBB3, FRG1,
VGLL2, FOS, BDKRB1, ITGB5, NR5A1, CDH19, NDST4, RP1L1, CSNK2A2IP, PPP2R3C, LHX2, P2RX1, TH, AGTR1, TLR6, IL1R2, MIEN1, PRDM12, QDPR, PRSS55, TRPV6, PDILT, TNFSF18, EBF2, EZHIP,
SLC5A1, PGAM4, ZC3H6, AAMDC, ERICH4, RTP4, OR2AJ1, GALNT5, NR4A3, NPC1L1, SERPINB11, PRSS23, ZIC4, IFT22, ZC3H12C, SPRR1B, GOLGA7B, CIMIP4, ERICH6B, SPINT4, FRMD7, BPIFC, DNAH12, CALHM1, ZC3H12D,
SOX7, FGL2, C2orf66, ARL14EPL, ADAM8, SERPINB5, CCDC71L, CASQ2, APOL4, CIB4, PCDHB6, LUC7L2, TAL1, LRRC75B, SPMIP11, PAX5, OR13G1, TAS2R46

Silenced gene: LRCH4
